Organism: Homo sapiens
Source: Harmonizome dataset LINCS L1000 CMAP CRISPR Knockout Consensus Signatures
Set type: gene perturbation
Association: gene-gene associations by differential expression of gene A following perturbation of gene B
Measurement: gene expression by L1000 assay

Increased expression (250):
TXNDC9, COL11A1, SEMA3C, COL4A5, LRRC17, SCUBE2, THBS1, LAMP5, MNAT1, FABP4, WT1, COMP, FBXO21, DCN, ID1, ID4, MYH10, ALCAM, COL5A2, ANOS1, ADGRL2, PDGFC, PTGIS, DNAJA3, CEP15,
DMTF1, CLIC3, MICAL2, FLRT3, AKR1C3, LYPD1, COL10A1, ASPN, FBN2, ANXA3, MLLT11, AMIGO2, ADH1B, INHBA, GOLGA8A, C7, RCN2, ADARB1, SPARC, MIR22HG, CADM1, SNAI2, SIX1, BIRC2, GSTM3,
ECM2, PDGFRA, GNAS, LMO3, BNIP3, SLC35E2B, LIPT1, ADIRF, CRIP2, PDGFRL, YTHDF1, PIN1, AKR1C2, BCHE, NEDD4, LGALS1, TRPS1, ID3, MFAP5, VTCN1, EIF5A, PPP1R3C, KANK1, NR2F1, PFN2,
ARID4A, CD9, PDE10A, PPP3CA, ZNF395, AKR1C1, REXO2, COL4A6, FZD6, THBS2, DSP, BLTP2, CELSR1, COBLL1, CILP, ENPP1, WWTR1, RNF144A, GAS1, CXCL9, LOX, NBPF10, MN1, NNMT, POGLUT2,
SFRP4, DOCK4, CYP4B1, GJA1, MDFIC, RAB29, ACVR1, CDH2, RPL10, RGS4, SIRT3, SIK1, CCN2, PRKD1, TARDBP, LRRC15, CPB1, NOTCH2, RDX, NPY1R, OGN, NEDD9, MFAP2, ROBO1, ISOC1,
VCAN, ABCC4, PRKCA, IL1R1, AOX1, TSPAN13, POLR2D, BPHL, CALD1, ABAT, TIMP1, ACTR10, RECK, SLITRK5, HAT1, COL2A1, CBS, DLX2, EEF1E1, C1QTNF3, FN1, NME4, NXN, ARMCX2, NOX4,
EPYC, LDOC1, GLO1, SMYD2, AMZ2, CXCL14, MSMB, CSGALNACT1, LANCL1, PON2, NOTCH2NLA, KAT2B, SESN1, CPS1, OXCT1, UXS1, NPM3, PTS, SEL1L, LINC00623, VEGFA, ANXA1, CST1, CDH11, MYBL1,
RRS1, CD36, GRB7, NOTCH1, RPP40, ATRN, TM7SF2, PRP4K, ENC1, LYPLA1, FNTA, PSAT1, ZNF532, TFAP2A, RNH1, TMEM41B, CAMSAP2, SPOCK1, MXRA7, MSLN, AEBP1, IFRD2, HTR2B, EFEMP1, FHL1,
SPPL2B, DPYSL3, LRRN3, ADIPOQ, DYNLT1, LIMS1, KIF14, PRKD3, TMEM50B, NTAN1, TCF21, HSPA1A, BTG3, GOLGA8H, MAP2, CERS2, COL4A1, SUGCT, CSAD, PIGH, SPON1, REEP5, CEL, PTGER4, CFH,
SEMA5A, RBMS1, ATP7B, PAK1IP1, SLC25A15, TIMP3, ARHGAP29, SULF1, SRGN, ALDH5A1, ITGAV, EDNRA, PARVA, LAPTM4B, MPDZ, LTBP2, GBE1, TPD52L1, SUCO, HNRNPH3, AADAC, SOAT1, RHOBTB1, MBOAT2, TCEAL4

Decreased expression (249):
TFF3 CXCL13 SPINK2 CEACAM5 ENPP2 PROM1 CA12 LTF PDZK1IP1 TMEM176B GALNT12 TSC22D1 KRT19 IKBKE FCGBP CCL20 CXCL5 SELENOP CTSH LGALS13 SORBS2 MUC5B CLPX CXCL1 MGLL
ZBTB18 PLIN3 CREB3L1 LGALS4 MSX1 RAB25 MAGEA3 PI3 TMEM176A TNC ETFB SPINK5 KCNJ2 LY75 POU2AF1 SLC26A3 LY6D ALDH1A2 CLCA4 RBM47 RARRES1 MEF2C CHST2 GCNT3 EGR1
SERPINB1 CEACAM6 SLC25A46 IGFBP4 CHI3L2 CEACAM1 MAB21L1 AOC1 PADI2 TFF1 DUSP5 CLCA1 MID1IP1 WFDC2 CHGB SRD5A1 MAGEA12 KLF6 CRK PRUNE2 STC1 BCL3 MCTP1 GNA11 TPPP3
CLCN3 CHI3L1 OLFM4 SELENBP1 CLDN7 KLK11 CEACAM7 H1-0 DEFB1 CALML4 SERPINB3 S100A7 IL7 ALDH2 ARHGAP26 CXCL8 HSPB8 APOBEC3B SLC2A5 DRC9 ADAMDEC1 BSCL2 COL15A1 SPINT2 TGFA
NDN SERPINB4 COBL KLK13 MMP12 ADORA2B RIN2 ACSL5 GARS1 DEPP1 ASMTL LSM5 TSPAN7 CD3E COG2 MUC2 RAMP1 KLK10 BCL2L14 KRT1 KRT13 ANO10 GRAMD4 MALL FAR2
DNAJB6 SERPINA1 ATF3 CANT1 INSR NCOR2 PTGES DLK1 CD200 CLDN8 GPA33 ANKRD10 MAP2K6 MUC4 JUND H1-2 RPP38 ABCG2 TYMP KCTD12 NELL2 PTER AIM2 LCK TCN1
RETREG1 PRR5 PKM TPI1 MEN1 F12 LGALS3BP TCTA CNOT4 CES3 SCAF11 IL1RN SLC2A3 MAGEB2 KLF4 CD84 TNFSF13 CNR1 RPS4Y1 RIMS3 KMO RCAN1 MS4A1 CTSZ FUCA1
S100A9 COL6A2 TFEB SPRR2B MSRB1 LCN2 ACKR1 RGS3 TSPAN5 FUT2 CYP27B1 AZGP1 ZG16 IL17RB PACSIN2 GABRP ELF3 NEUROD1 CST7 LRRC31 SSBP3 MTF2 CRNN ETS1 RHCG
STX3 HEPH LGALS9 SERPINB9 TXN CAPNS1 CDH17 LSR DENND2D BPIFA1 NR1H3 TSPO GRAMD1B PTEN MYL6B CLEC11A EXPH5 AK1 QDPR TBC1D31 PRODH TMPRSS4 KRT15 MCF2L MSRB2
SERPING1 TEX10 ZNF267 GGA1 TCTN2 FOSB ATOX1 HMGB2 EEIG1 PLPP2 SPATS2L MEP1A ARID1A IFI44L AP5M1 AACS LAT2 PHOX2B KLK12 PITX1 CLDN4 MZB1 ATP10B JCHAIN

Set: TYRO3
TYRO3 protein tyrosine kinase. The gene is part of a 3-member transmembrane receptor kinase receptor family with a processed pseudogene distal on chromosome 15. The encoded protein is activated by the products of the growth arrest-specific gene 6 and protein S genes and is involved in controlling cell survival and proliferation, spermatogenesis, immunoregulation and phagocytosis. The encoded protein has also been identified as a cell entry factor for Ebola and Marburg viruses. [provided by RefSeq, May 2010] (NCBI Entrez Gene Database, 7301)
Link: https://ncbi.nlm.nih.gov/gene/7301
